Increased resistance to  suppression of T-cell proliferation in Primary T-cells, Tacrolimus 5.0 nM
Homo sapiens, BioGRID ORCS

KO of the hit genes results in increased proliferation of T-cells even in the presence of suppressive conditions (Tacrolimus)

Cells: Primary T-cells (T cell)
Setup: Drug Exposure, 17 Days, Tacrolimus 5.0 nM
Phenotype: cell proliferation
Library: Brunello (human) (CRISPRn, knockout, Cas9)
Format: Pool, positive selection
Genes scored: 14790
Analysis: Z-score based on MAGECK score
Hit criterion: Score.1 (ZLFC) > 1.54
Study: Carnevale J (2022), PMID 36002574

Hits (955):
SELENOW, SEL1L3, DHTKD1, CLEC4M, SELE, PCDHGA5, SLC47A1, CBLB, TMEM222, ACTR5, CHRNA2, SLF1, CDH26, HECW1, KIF12, ZNF25, ZFYVE16, OCM, SLC35F6, ZFP69, CXCL1, FIBIN, ELAVL2, CCDC14, THAP9,
GUCA2A, OR12D3, CILK1, SMARCD3, LRRN2, XCL1, PCDHB13, YJU2B, PPP2R5D, CANT1, GRHL2, C6orf118, DSG3, ADRB3, MON1A, TNFAIP3, SMPD2, ZNF436, GAGE2D, PLCB4, ZDBF2, EXOC1, FGF13, DNAJA2, ATP6V1A,
SLC6A5, ZNF549, NR2F6, BCL9L, SLC31A2, UGT1A6, CELA1, C7, CDKN1B, ELOVL1, APOL6, LAS1L, ATN1, SPMIP2, GPC5, AIG1, SESN3, NES, SYN2, TMPRSS11F, SH2D4A, DGKA, TGFBR1, KLHDC8A, TNK1,
IFNA5, TSPAN1, PCGF1, GLRA3, PKD1L1-AS1, SPATA31E1, SERBP1, SCN10A, MT1E, UBE3B, PRPS2, SMIM20, TDP1, CLRN1, KCTD14, LYLDT1, BCL10, TUBA8, SLC25A14, COL25A1, DDAH2, CD14, MBOAT7, PF4V1, CEP164,
HECA, ARHGAP21, B4GALT7, SPOP, THOC3, NFKB2, DPEP2NB, CD207, KCNJ1, OR4C13, PNO1, SNAP29, TFG, METRNL, KRTAP9-1, NOX5, CRISP1, HTR3C, ASB13, VWA5B1, LLPH, HIC2, CATSPER4, RBMY1F, GPR33,
ITGA4, AAMP, VPS28, HAO1, PLGLB2, KIF1B, SORL1, CAPN15, FCN3, KCNIP2, SLC22A8, MIR1915HG, ATOSB, MED16, GABRB2, DDX53, ZXDA, TMEM81, MEFV, C4orf17, FAM218A, ADRA1B, UNC13C, C17orf67, SERPINA1,
RPS6, CNTNAP2, SSTR1, PLEKHG4B, WIPF1, DUSP10, BAHCC1, DGUOK, RIC8B, MRPL28, FEM1C, RPA4, OPHN1, SND1, ESYT1, ASB7, TEK, CCNDBP1, KCNIP1, TMEM63A, ZNF276, DENND6B, PCBP3, IFT25, PIGA,
QRICH2, PRKAG2, PKD2L1, MRPL12, COPS6, CAPZA2, LIMCH1, MROH7, FOLR1, ARHGAP15, COLGALT1, HYAL3, TMEM235, FAM90A1, PRAMEF8, GSG1, RNPC3-DT, ANO6, KCNF1, ONECUT2, KCNK4, MTMR1, RNF212, RNF167, TIMM50,
OR6C76, ZNF20, DIRAS1, SETD4, GAL3ST1, ESCO2, ALDH1A3, ACP6, CABYR, CYP3A7, MTURN, ICMT, 10638, CNTD1, RXRG, NCLN, ESRP2, RNF13, APOO, NMNAT1, RPRD1A, LARP4B, VPS26B, CCT8L2, SNX22,
NBEAL1, POTEA, CXXC4, CCDC178, STAC3, RAD23B, POP5, UBE2D2, TGFB3, DZIP1, NPTX2, TMEM97, TOB1, CXCL12, TMEM45B, MEGF10, THUMPD1, PHF10, RNF123, OR5M1, E2F3, PPM1G, SPANXN5, ID1, TNS2,
RNF10, FGF12, CBX3, FAM153A, SPRY1, UBASH3A, HBB, KLHL12, CD58, PRR25, ZNF816-ZNF321P, PNLIPRP1, GOLGA7, CCL28, PI4KA, ZNF283, TAF7L, TNFRSF1A, CIAPIN1, ARPC3, MECOM, GPR85, SLCO4C1, KRT12, SEC23A,
TRIM37, KIF20A, IFIT5, TSC2, NAXD, UBASH3B, CELSR1, PPP1CC, PRPS1, QRICH1, KRT8, UBE2L3, TMC8, SACK1A, PIP4P2, ESS2, MTMR6, PRM3, MORN1, DEFB125, SRM, MRPL50, CEP63, ZNF3, CDK2AP2,
FRG2B, GNRH1, SH3BGRL, CHD2, ITGAM, RASA2, CATSPERG, ARHGAP10, SP1, SDR9C7, SMARCB1, SLC25A4, MAK, TMEM89, CLPB, OR1I1, KANSL2, SPSB1, PFN1, MISP, GRIA4, TMPRSS5, PJVK, MAPK8IP2, TXNL1,
LRSAM1, NME7, HINT1, TCF19, PIGM, MFSD11, PLAGL1, CCDC32, PKHD1, DDX4, B3GNT4, HMGN2, PRR4, ELOA, LSM1, LMNB1, CMYA5, ALKBH1, ZNF536, ATOH8, ITGB6, MOCS3, MIPEP, TSC1, FBXL13,
OR52I1, TM4SF4, EIF2A, TMEM185A, VHL, IFT43, DBX1, SLC35G4, C8orf74, CHORDC1, ZFPL1, VWA5A, ANKRD2, VAMP4, OR13J1, FOXP2, KDM4A, HAND1, TUBGCP3, OR6K2, SYTL3, TAS2R50, RHO, NECAP2, ZNF586,
PMP22, NEK6, JARID2, PRDX2, BLTP2, GTF2E2, DZANK1, C1QL4, HLA-DQB2, OR5B21, RARB, TMEM87B, CLCA1, PLSCR1, BLM, DEFB105A, MIGA1, PALS1, IER5, COMTD1, OFD1, CT47A10, SPATA31A5, NCOA7, GTF2A2,
MYT1, GNAT1, PTGER3, MLLT3, NCOA2, MANEA, SCYL3, RCOR1, ASMTL, KRTAP1-1, EEF1B2, TUSC2, SUPT6H, CYB5R3, C14orf39, WIPI2, RABL2B, PITPNA, ZFAND6, LORICRIN, SLC5A6, CSNK2A3, MKNK1, TBC1D3G, KRTAP9-4,
STK16, CCDC81, CCDC177, APOA5, MEF2D, IFITM5, MINAR1, MBIP, PTPRE, ZNF185, ABTB1, ERVFRD-1, APBB2, VWA8, FAM227B, GSTA1, PROM1, TUT4, ZNF572, ELOF1, CCDC150, GNAT3, PPP1R27, ARHGAP26, C20orf202,
PRR23D2, PNLIPRP3, ENKUR, FCER2, FAM169A, ZFYVE26, ING4, FAM217A, GPR18, NKIRAS2, HOXA10, MPHOSPH10P1, GTSCR1, ZBTB24, DLGAP5, EEF2KMT, OXCT1, TIMD4, CYP7A1, TNFSF10, SLC44A1, TSPAN14, ZSWIM3, SLC66A3, RND1,
BTBD17, KIZ, SGMS1, DHX9, TATDN1, TRIM11, HBA1, TAC4, TRIT1, CPTP, SPINK13, PCSK7, F7, MPZL1, IFT20, CIMIP2A, POSTN, PIK3CG, TRPS1, QDPR, ZNF845, PARP11, RAB27A, MRE11, TBR1,
SLC12A2, TWIST1, AGO1, EML1, COPS7B, AKNA, MASTL, FGFBP3, ADH5, LIMS2, SMG7, CCDC87, SEMA4D, VPS37A, CEP83, HELQ, NDUFAF7, PTCH2, PON3, GOLIM4, SERPINA3, AP3B2, LPCAT1, OR51Q1, MAPKAPK5,
TCP10L2, BTBD7, GOLGA3, CBFB, HDX, ARHGEF26, TAFAZZIN, RPAIN, TFPI2, C16orf82, NTPCR, SDCBP, HLA-DMA, MRPS14, PSMC2, CD177, PRSS22, WWOX, CFDP1, FPGT, NR3C2, CEP85, CLRN2, RHBDL1, MLLT10,
PSMC1, IRF2BP2, GLB1L, ANO1, ACSM6, CBFA2T2, PREP, NUDCD2, CCDC88A, ADH1B, LCE3B, MYO1H, SLC22A23, WIZ, TMEM94, MYLK, DSC2, UBE2F, ZEB2, ALPP, FDCSP, RHOG, TFB1M, NIPAL1, PLIN2,
DDX39B, FAR1, CEP95, TCEAL6, TRIM3, MBOAT4, LGI3, KBTBD2, TRPC5OS, TUBGCP4, SNX19, SDHB, TGIF1, RPLP1, POC5, PCNP, SFRP1, SOX13, CLDN7, MAGEB6, TPK1, ME1, HSPH1, GFI1B, GTF2E1,
PRRC2C, FAT2, ABCG5, DEFB4B, ZNF878, FAM47A, MPHOSPH10, NUTM2F, SF3B2, KRTAP4-7, RAB34, ANKRD55, SC5D, INHA, CAPN5, SMIM12, ARL4C, TMEM68, OR9Q1, VAMP2, BCL2L12, ZNF431, WDR6, CDK5RAP3, FOXA1,
CCR9, IL34, TEX26, UPF3A, OR13G1, USP46, PSMD2, GAB1, CFAP97D1, RHBDD3, DUS2, OR3A2, ZNF346, PTRHD1, VWA3B, MYO10, LINC02902, TMIGD1, B3GALT5, SLC66A1, SLC38A3, MRPL35, PLD2, CWC27, ARHGAP30,
CPSF7, KAZALD1, PRXL2B, RSF1, NYAP2, AZU1, ZBTB49, MYO1F, HDGF, CRACD, MCM4, MTTP, DNAJB3P, IFNAR2, ZNF707, UBE3D, ACVRL1, ENOPH1, EFTUD2, RNF5, USP6, CR1L, PLEKHA8, ERGIC1, SMIM43,
RAPGEF3, SMIM19, SLC35E2B, CD8A, DOT1L, ITPR2, ATP5MGL, SGCB, WEE1, ADNP2, DEFB1, ZMAT3, KRT38, NAA20, VCAN, LRRC14, LMNTD1, PILRB, TNPO1, ASH1L, DHRS7, EPB42, RASL10B, LCE2D, STK32B,
HDAC2, NNT, OR52E4, TMEM131L, IRF2BP1, STK39, ARHGAP32, TYW3, TAS1R1, DLX6, TRIM39, MAP1LC3A, TRMT61B, BRD2, PCSK5, KRTAP19-4, PSRC1, TMCO2, HYDIN, COL2A1, ANKRD31, COPG2, AGMAT, GART, RFX4,
KRT40, GRAPL-AS1, NEURL2, UGT1A10, C18orf54, PRKCG, HECTD1, RSPH6A, THAP5, ARID1A, GNAS, CDH13, ACVR1C, TENT2, COL4A4, POMT2, PRR5-ARHGAP8, ZNF596, MORC3, CSTA, POU5F2, CFHR3, HMGN5, CHD5, TRAP1,
TMEM247, CARMIL3, TEX19, PEX11B, UQCC4, LDHAL6A, ALG1L1P, SLC35E2A, REM1, EDN2, RUSC1-AS1, PDE6A, STX8, CFAP418, SPRY4, NR2F1, HMGN4, KLHDC9, USP35, AP1G2, AOC2, GPAT3, RALA, KCNG3, SIGLEC15,
SPRR2E, DCAF17, CHCHD2, AQP10, KRTAP5-3, XRN1, SP140, PCDHB15, CERS6, DAZ1, IHH, OR51G1, GPAM, ZNF623, RNF34, CMC1, GUCY2F, CHGB, NPY1R, ZNF79, ZBTB39, KRT24, NUP37, CUBN, NPPC,
GTF2H5, ZNF891, HMGB4, DMXL1, NIPSNAP1, OR2W5, TRIM38, STC2, RNF115, HDAC3, P2RX2, SELENBP1, CRPPA, TGIF2, CPA2, NonTarget.CTRL205, IRS4, C2orf15, NDUFB1, CAMP, DHDH, RBBP8, BCAR1, NSUN4, CRHR1,
THEM6, EVA1A, GRXCR2, CGREF1, SLC24A1, NLRP5, CLN5, FKBP6, RGS14, NonTarget.CTRL84, ST3GAL6, ETV3, SPDYC, CRAMP1, TGS1, WASHC4, CRYAA, TIMM22, OR1N2, CENPU, DIP2C, ZFYVE28, DENR, UTY, CASD1,
SLC39A14, NEUROG3, RXFP1, PGAM2, DSC1, SNRNP70, OSR2, PLA2G2A, LACC1, PIK3IP1, KCNS3, FAM9B, ADPRS, GCFC2, OR6C2, ISG20, TPGS1, TBC1D7, ADAM8, OSTN, ZNF32, COG2, DPYSL2, SCRN3, CYP11A1,
ACVR2B, PGM3, COL17A1, TRMT10C, PLAA, MMP27, DAB2, RTN3, ARMC9, COX6B1, TMSB15B, OTUB1, ZNF831, GPSM1, TXNRD2, SERPINA12, RIBC2, ZNF580, CA6, KIAA0753, GALT, ZNF496, TRMT13, IRAK3, BTBD10,
PTAR1, CCDC27, PRG2, RACK1, CUL4A, RTL10, MUC6, CD86, BAAT, ACSL1, MYBL2, RASIP1, BPHL, MAGEE1, ARID4B, MAP3K2, GNE, PANX1, RNF207, OTP, ZNF600, ZBTB40, FOXO6, FBXL14, DESI2,
TMEM154, SUPT20HL1, UQCC2, PPP2CA, GUCA1A, UGGT2, ADAMTS3, CTAGE4, PRIMPOL, ULK2, KRT80, SCO1, PLAAT1, HEXB, DENND4B, MAL2, SSUH2, PRSS36, PRAG1, RPS15A, H2AC7, ANGPTL3, CAPRIN1, GALNT7, CARF,
LRP11, WNT2B, ST3GAL2, SLC12A7, OR2AP1
